BRD-K13662825_dinaciclib_HA1E_24_h_0.04_um
Homo sapiens, Harmonizome dataset LINCS L1000 CMAP Signatures of Differentially Expressed Genes for Small Molecules

Set type: small molecule perturbation
Association: gene-small molecule associations by differential expression of gene following small molecule perturbation
Measurement: gene expression by L1000 assay

Increased expression (72):
- COLEC12 (collectin subfamily member 12)
- FGFR3 (fibroblast growth factor receptor 3)
- RASGRP1 (RAS guanyl releasing protein 1)
- ATP1A2 (ATPase Na+/K+ transporting subunit alpha 2)
- NEBL (nebulette)
- STC1 (stanniocalcin 1)
- CSTA (cystatin A)
- NR4A2 (nuclear receptor subfamily 4 group A member 2)
- TFPI (tissue factor pathway inhibitor)
- GZMB (granzyme B)
- FAM20B (FAM20B glycosaminoglycan xylosylkinase)
- IL13RA2 (interleukin 13 receptor subunit alpha 2)
- EGR1 (early growth response 1)
- KCNJ2 (potassium inwardly rectifying channel subfamily J member 2)
- FGL2 (fibrinogen like 2)
- SELENOP (selenoprotein P)
- MAGEA6 (MAGE family member A6)
- LEF1 (lymphoid enhancer binding factor 1)
- COL1A1 (collagen type I alpha 1 chain)
- ZBTB35 (zinc finger and BTB domain containing 35)
- ABCA1 (ATP binding cassette subfamily A member 1)
- LDOC1 (LDOC1 regulator of NFKB signaling)
- LAMP3 (lysosome associated membrane protein 3)
- OLFM1 (olfactomedin 1)
- GUCY1A1 (guanylate cyclase 1 soluble subunit alpha 1)
- IER3 (immediate early response 3)
- ITM2A (integral membrane protein 2A)
- DHRS2 (dehydrogenase/reductase 2)
- H2BC5 (H2B clustered histone 5)
- H4C8 (H4 clustered histone 8)
- DICER1 (dicer 1, ribonuclease III)
- MAGEA3 (MAGE family member A3)
- HSPB8 (heat shock protein family B (small) member 8)
- DSE (dermatan sulfate epimerase)
- CXCL10 (C-X-C motif chemokine ligand 10)
- RAB11FIP2 (RAB11 family interacting protein 2)
- EGFL6 (EGF like domain multiple 6)
- PRR7 (proline rich 7, synaptic)
- PRF1 (perforin 1)
- ANOS1 (anosmin 1)
- FMO2 (flavin containing dimethylaniline monoxygenase 2)
- H1-2 (H1.2 linker histone, cluster member)
- ALDH5A1 (aldehyde dehydrogenase 5 family member A1)
- TMEM164 (transmembrane protein 164)
- METRN (meteorin, glial cell differentiation regulator)
- IFITM1 (interferon induced transmembrane protein 1)
- SFTPC (surfactant protein C)
- H2AC6 (H2A clustered histone 6)
- EIF5A (eukaryotic translation initiation factor 5A)
- SIK1 (salt inducible kinase 1)
- GUSBP3 (GUSB pseudogene 3)
- KRT19 (keratin 19)
- RHOBTB3 (Rho related BTB domain containing 3)
- CXCL9 (C-X-C motif chemokine ligand 9)
- IGKV4-1 (immunoglobulin kappa variable 4-1)
- LTBP3 (latent transforming growth factor beta binding protein 3)
- PTPRC (protein tyrosine phosphatase receptor type C)
- ARHGAP32 (Rho GTPase activating protein 32)
- NTS (neurotensin)
- ETV1 (ETS variant transcription factor 1)
- NGRN (neugrin, neurite outgrowth associated)
- ZNF331 (zinc finger protein 331)
- TRBC1 (T cell receptor beta constant 1)
- CFD (complement factor D)
- WWP1 (WW domain containing E3 ubiquitin protein ligase 1)
- CYBA (cytochrome b-245 alpha chain)
- CD8A (CD8 subunit alpha)
- 1060P11.3
- LOC100272216
- LTBP1 (latent transforming growth factor beta binding protein 1)
- ADH1B (alcohol dehydrogenase 1B (class I), beta polypeptide)
- DMTF1 (cyclin D binding myb like transcription factor 1)

Decreased expression (69):
MTSS1, CTBP2, NFIB, ATP1B1, HMGCS1, TM9SF3, SLBP, UCHL1, DERA, DCK, FABP4, PARP2, JMJD6, TCF4, BASP1, TIMM9, CDC42EP3, HLA-DRA, RGCC, FHL2, TCF7L2, KLK10, PSMG1, TUBB3, KRT14,
TGFB1I1, RBPJ, HLA-DPA1, GABRP, PFKP, TXLNA, TFAP2B, SPINK1, UBE2C, NUP62, HOXA10, CDKN2A, TCN1, FOXO1, CD24, ARFIP2, CENPU, CEACAM5, TENT4A, MAFF, TUBB2A, PAX8, CCNA2, LDLR, PLK1,
MSMO1, LTF, TUBA4A, MARCKS, SLC7A1, PNP, LIMS1, PLPP3, NXN, S100A8, USP22, RNPS1, ZFP36L1, PEG10, CSRP1, CDC20, SPOCK1, IDI1, USP1
